Genes Changed In The Heart Of Dox Treated FRDAkd Vs WT Mice At 3 Wk GSE98790
Homo sapiens, Enrichr library HDSigDB Human 2021

Study: GSE98790
Set type: gene signatures collected for Huntington's disease research
Resource: https://www.hdinhd.org/

Genes (80):
- ARRDC4 (arrestin domain containing 4)
- NUTF2 (nuclear transport factor 2)
- IRF9 (interferon regulatory factor 9)
- DPY30 (dpy-30 histone methyltransferase complex regulatory subunit)
- RHOBTB3 (Rho related BTB domain containing 3)
- CTNNAL1 (catenin alpha like 1)
- FAM76A (family with sequence similarity 76 member A)
- GRN (granulin precursor)
- ICAM1 (intercellular adhesion molecule 1)
- TEF (TEF transcription factor, PAR bZIP family member)
- TYROBP (transmembrane immune signaling adaptor TYROBP)
- MRPS27 (mitochondrial ribosomal protein S27)
- ANO10 (anoctamin 10)
- DPP8 (dipeptidyl peptidase 8)
- CLEC4D (C-type lectin domain family 4 member D)
- KCNE1 (potassium voltage-gated channel subfamily E regulatory subunit 1)
- HMOX1 (heme oxygenase 1)
- C1QC (complement C1q C chain)
- LGALS3BP (galectin 3 binding protein)
- ABHD5 (abhydrolase domain containing 5, lysophosphatidic acid acyltransferase)
- CYCS (cytochrome c, somatic)
- SLC11A1 (solute carrier family 11 member 1)
- LYZ (lysozyme)
- FAM234A (family with sequence similarity 234 member A)
- C1QB (complement C1q B chain)
- PGAP2 (post-GPI attachment to proteins 2)
- TBC1D10C (TBC1 domain family member 10C)
- NME5 (NME/NM23 family member 5)
- ZMIZ2 (zinc finger MIZ-type containing 2)
- AKAP7 (A-kinase anchoring protein 7)
- GZMM (granzyme M)
- CLEC6A (C-type lectin domain containing 6A)
- GHR (growth hormone receptor)
- COG6 (component of oligomeric golgi complex 6)
- TIMMDC1 (translocase of inner mitochondrial membrane domain containing 1)
- GCHFR (GTP cyclohydrolase I feedback regulator)
- FBXL22 (F-box and leucine rich repeat protein 22)
- SLC40A1 (solute carrier family 40 member 1)
- IFIT3 (interferon induced protein with tetratricopeptide repeats 3)
- NACC2 (NACC family member 2)
- MAPRE2 (microtubule associated protein RP/EB family member 2)
- MS4A6A (membrane spanning 4-domains A6A)
- MAPKAPK3 (MAPK activated protein kinase 3)
- UBAP2L (ubiquitin associated protein 2 like)
- B2M (beta-2-microglobulin)
- B9D1 (B9 domain containing 1)
- STX7 (syntaxin 7)
- FXN (frataxin)
- PRKX (protein kinase cAMP-dependent X-linked catalytic subunit)
- LGALS3 (galectin 3)
- PGM5 (phosphoglucomutase 5)
- USP18 (ubiquitin specific peptidase 18)
- LTO1 (LTO1 maturation factor of ABCE1)
- AIF1 (allograft inflammatory factor 1)
- SCUBE2 (signal peptide, CUB domain and EGF like domain containing 2)
- BBLN (bublin coiled coil protein)
- CD68 (CD68 molecule)
- MS4A6E (membrane spanning 4-domains A6E)
- CRYBA4 (crystallin beta A4)
- SIDT2 (SID1 transmembrane family member 2)
- GALNT1 (polypeptide N-acetylgalactosaminyltransferase 1)
- CCND2 (cyclin D2)
- PRKY (protein kinase Y-linked (pseudogene))
- SRL (sarcalumenin)
- KCNIP2 (potassium voltage-gated channel interacting protein 2)
- POLR2J2 (RNA polymerase II subunit J2)
- USP41P (ubiquitin specific peptidase 41, pseudogene)
- KMT5A (lysine methyltransferase 5A)
- USP39 (ubiquitin specific peptidase 39)
- SNX4 (sorting nexin 4)
- RAB5A (RAB5A, member RAS oncogene family)
- CLPTM1 (CLPTM1 regulator of GABA type A receptor forward trafficking)
- CASP1 (caspase 1)
- ULK2 (unc-51 like autophagy activating kinase 2)
- POLR2J (RNA polymerase II subunit J)
- PFKL (phosphofructokinase, liver type)
- MS4A7 (membrane spanning 4-domains A7)
- COA5 (cytochrome c oxidase assembly factor 5)
- PSMA3 (proteasome 20S subunit alpha 3)
- POLR2J3 (RNA polymerase II subunit J3)
